# TERF1

Organism: Homo sapiens
Source: Harmonizome dataset CM4AI KOLF21J CRISPRi Gene Perturbation Atlas
Set type: gene perturbation
Association: gene-gene perturbation associations by differential expression of gene A following perturbation of gene B
Measurement: gene expression by RNA-seq

telomeric repeat binding factor (NIMA-interacting) 1. This gene encodes a telomere specific protein which is a component of the telomere nucleoprotein complex. This protein is present at telomeres throughout the cell cycle and functions as an inhibitor of telomerase, acting in cis to limit the elongation of individual chromosome ends. The protein structure contains a C-terminal Myb motif, a dimerization domain near its N-terminus and an acidic N-terminus. Two transcripts of this gene are alternatively spliced products. [provided by RefSeq, Jul 2008] (NCBI Entrez Gene Database, 7013)

Increased expression (277):
OR56A3, EQTN, TTC36, CORIN, STYXL2, IRF5, TBX6, ISL1, GJB1, OR2A14, TAS2R46, ADAM29, TMEM204, HGD, PLCD4, AJM1, FPR1, HES2, DTHD1, CFAP90, SDR16C5, PRSS22, SLC39A12, CALY, CNTNAP4,
KASH5, C1orf105, RASGRP3, LRRC56, DSG3, SULT1A2, RASSF10, CELA3B, HNF4A, PARP3, DNAJC5G, PDE6C, VWA5B2, SCGN, XDH, TRIM15, PDIA2, UCN, AKAP3, CHGB, ACVRL1, DLX4, KYNU, NAA11, CDK18,
ATOH7, KLLN, SP5, GSTT2, TDO2, NR4A3, CLEC5A, TTLL8, GABRA6, MYOM2, SP7, UBA7, TRIM74, SLC39A4, RAPSN, SFTPB, TDRD9, TMEM71, SLC28A2, GYPB, THSD8, KY, OR10H1, YPEL4, TRPC7,
HTRA4, STMN4, OTOR, SPRR2F, MLN, FOXN4, CEACAM5, IRAG2, SQOR, LNCOG, LOC122526780, SMIM45, C20orf204, LHFPL7, CIBAR2, IHO1, CBY2, MAB21L4, PLAAT4, GUCY1A1, SLC2A5, ABCC12, ARMCX5-GPRASP2, CALCA, CD48,
AKR1D1, TNFRSF17, TUBA3D, PCDHB13, KLHL30, CDX2, DNAI2, HHEX, ZNF99, ANXA10, MEOX1, OR7D2, MLANA, C4orf50, CNGA3, GDF6, PNPLA1, VCX3A, PIWIL3, TFEC, CXCL16, CBLN3, GUCA1C, FGF9, PTCRA,
SHOX, FZD1, CGB2, PLA2G4E, KRT17, ALDH3B1, HS3ST6, GAL3ST2, ACKR1, DRD2, TECRL, EFCC1, LAMP3, CSF1R, ISL2, PCDHGA7, C2CD4A, PPEF2, CMPK2, KCNK7, CH25H, IGFBP1, TNN, KLHL6, BTNL9,
PDCD1LG2, CLRN2, CYP1A2, TAS2R50, KLF4, GFRAL, HCRT, GPR12, CD244, EDN3, LCT, SLCO2B1, GPR62, C11orf16, CD200R1, B4GALNT2, ADAM2, PRSS21, HSD17B2, IRX1, NLRP3, SLC6A20, PRCD, STOML3, NKPD1,
FOXS1, CLEC2A, ANKRD30A, CYP4B1, ITGAM, ZC2HC1B, R3HDML, FBXO47, ZPLD1, RAD9B, PITX1, ANGPTL6, OR10G3, FRMPD1, PPP1R14D, CLEC18B, AMDHD1, SMPD1, PDZRN4, PF4V1, FBXO40, SLC17A3, GRAPL, GJC2, LY6G5C,
KLHDC1, IL11, ALLC, PROKR2, RGPD6, CEND1, SBK2, FCHSD1, APOE, EPHB1, MYL3, CCR10, LRP5, CHD1L, WDR48, SERPINH1, SPP1, RAB11A, ZDHHC14, EIF3L, GOLPH3, ATXN1, MBTD1, MMP28, SLC35D2,
ATP10D, UBE2E3, SRPK2, PSMA7, STYK1, TMEM229B, CCL25, ZBTB46, GAPDH, GOLGA6C, PCDHA13, ZNF469, HSH2D, GNMT, C6orf141, SPAG7, DHX36, PPP1R1A, CMC1, NRXN3, ZNF587B, MFN2, SYNGAP1, WDR54, KLC3,
MEGF10-DT, TMEM94, ILKAP, DNAJC15, FANCI, GTPBP8, PYGB, ARNT2, NEDD4L, VPS28, R3HCC1L, GPR39, RECQL, ARAP1, MFSD12, NHERF2, ZSWIM9, FBLN1, OTUD6B, PTPRS, RNFT2, GTF2H3, TMA16, CHST4, KIAA0825,
CEP89, RCN2

Decreased expression (115):
SMPDL3A, CEL, HEPHL1, GFRA3, CTAGE9, ECEL1, KCNK10, CD226, BRINP3, CARD6, APBB1IP, SLC51B, BATF2, RUFY4, SEMG1, LURAP1L, LIPH, MMRN2, MRAP, GOLGA6L7, ADGB, GCKR, SMIM17, NFIX, TERF1,
GNG8, SULT6B1, NPSR1, SLC1A2, IFIT1B, LOC105378220, RAMP1, ZFR, NBPF8, TRPC5, CDC50B, MLST8, ENOSF1, RNF212B, NUDT11, SEMA6C, DNM1L, PLCD1, CAAP1, SLC16A3, SDK2, ZCCHC18, IKZF3, PCDH17, C1QTNF2,
ELN, SPNS2, APBB3, USP35, TSSK3, SLC14A2, DDX43, SLCO2A1, ERICH2, MSH4, CDHR2, ADA, C1QBP, NUDT9, SGTB, RHBDL2, NLN, FAM86B1, MATN3, LEMD2, DPH5, PPARGC1B, SLC16A9, PSMB8, MAP3K11,
EFHD2, HARS1, ABCA12, INPP4B, ACE, SLC26A3, RNF13, ZMIZ1, MACROD1, ZNF438, HTATSF1, GRIK2, OXLD1, HMGN2, SRSF10, UBE2D2, CDR2L, AP2A2, SEC14L1, NUP210, ICMT, GORASP2, SYCP2L, NMRK2, PCNX4,
EMID1, PPM1K, SLC39A6, PHLDA2, METTL5, PRPF8, SCRN2, MYOM1, NDUFAF1, AKTIP, AQR, CAPRIN1, HERC6, BOLA1, AKAP19
